LJP008 HEPG2 24H-AZ20-10
Homo sapiens, Enrichr library LINCS L1000 Chem Pert

Set type: genes differentially expressed after treatment with a drug or compound
Resource: https://clue.io/

Up-regulated or higher (102):
ABHD2 ACTN1 AMIGO2 ANXA5 AOX1 AREG ARL6IP5 ATF3 BLVRA BNIP3L CCN1 CCN2 CD9 CDKN1A CERS6 CLEC2B COCH CST1 CTSB DDB2 DRAP1 DUSP1 DUSP6 EGR1 EGR3
ENC1 EPHA3 F2RL1 FDXR FHL2 FOSL1 GADD45A GADD45B GLRX GNS GREM1 HADHA HES1 HMGA1 HOXB2 HSPA1A ID2 IER3 IGFBP1 IGFBP3 INPP1 IRS1 ISOC1 ITGA3 ITGA5
ITGB5 JAG1 KCNMA1 KDM3A KLF2 KLK3 LAMC2 LEPROT LRP10 MAFF MAP1B MMP7 MVP MYO6 NPTX2 NR4A2 NT5E PEG3 PHLDA2 PLXNB2 PROM1 RBP4 RIOK3 RPS27L SCPEP1
SERPINA3 SERPINE1 SLC67A1 SMAD3 SOX9 SPATA20 SPON2 SQSTM1 STOM STX1A SULT1C2 TACSTD2 TBC1D8 TFPI TGM2 TIMP1 TM4SF1 TNFRSF10B TNFRSF12A TNFRSF21 TRIM22 TRIM8 TWF2 YBX3 YPEL5
ZMAT3 ZNF274

Down-regulated or lower (138):
- ADI1 (acireductone dioxygenase 1)
- AK4 (adenylate kinase 4)
- ALDOA (aldolase, fructose-bisphosphate A)
- ANOS1 (anosmin 1)
- ASF1B (anti-silencing function 1B histone chaperone)
- ASPM (assembly factor for spindle microtubules)
- ASS1 (argininosuccinate synthase 1)
- ATAD2 (ATPase family AAA domain containing 2)
- AURKB (aurora kinase B)
- AUTS2 (activator of transcription and developmental regulator AUTS2)
- BID (BH3 interacting domain death agonist)
- BIRC5 (baculoviral IAP repeat containing 5)
- CASP1 (caspase 1)
- CCNA2 (cyclin A2)
- CCNE1 (cyclin E1)
- CCNE2 (cyclin E2)
- CDC20 (cell division cycle 20)
- CDC25A (cell division cycle 25A)
- CDC6 (cell division cycle 6)
- CDK1 (cyclin dependent kinase 1)
- CDKN3 (cyclin dependent kinase inhibitor 3)
- CENPA (centromere protein A)
- CEP55 (centrosomal protein 55)
- CHEK2 (checkpoint kinase 2)
- CKS2 (CDC28 protein kinase regulatory subunit 2)
- CLIC3 (CLIC family member 3)
- COL3A1 (collagen type III alpha 1 chain)
- CXCL12 (C-X-C motif chemokine ligand 12)
- DCK (deoxycytidine kinase)
- DDIT4 (DNA damage inducible transcript 4)
- DENND1B (DENN domain containing 1B)
- DMD (dystrophin)
- DPT (dermatopontin)
- DTL (denticleless E3 ubiquitin protein ligase adapter)
- DUT (deoxyuridine triphosphatase)
- ENO3 (enolase 3)
- ENPP2 (ectonucleotide pyrophosphatase/phosphodiesterase 2)
- ESRP1 (epithelial splicing regulatory protein 1)
- FABP5 (fatty acid binding protein 5)
- FABP7 (fatty acid binding protein 7)
- FEN1 (flap structure-specific endonuclease 1)
- FOXM1 (forkhead box M1)
- GALNT3 (polypeptide N-acetylgalactosaminyltransferase 3)
- GALNT6 (polypeptide N-acetylgalactosaminyltransferase 6)
- GGH (gamma-glutamyl hydrolase)
- GINS1 (GINS complex subunit 1)
- GINS2 (GINS complex subunit 2)
- GJA1 (gap junction protein alpha 1)
- HILPDA (hypoxia inducible lipid droplet associated)
- HMGB2 (high mobility group box 2)
- HMGB3 (high mobility group box 3)
- HMGCS1 (3-hydroxy-3-methylglutaryl-CoA synthase 1)
- HSPA14 (heat shock protein family A (Hsp70) member 14)
- IFI27 (interferon alpha inducible protein 27)
- IFITM1 (interferon induced transmembrane protein 1)
- IL1R1 (interleukin 1 receptor type 1)
- IL1R2 (interleukin 1 receptor type 2)
- IMPA2 (inositol monophosphatase 2)
- JCHAIN (joining chain of multimeric IgA and IgM)
- KIF11 (kinesin family member 11)
- KIF15 (kinesin family member 15)
- LIMCH1 (LIM and calponin homology domains 1)
- LMNB1 (lamin B1)
- LPCAT1 (lysophosphatidylcholine acyltransferase 1)
- LPL (lipoprotein lipase)
- LSM6 (LSM6 homolog, U6 small nuclear RNA and mRNA degradation associated)
- LYZ (lysozyme)
- MAD2L1 (mitotic arrest deficient 2 like 1)
- MALL (mal, T cell differentiation protein like)
- MAP4K4 (mitogen-activated protein kinase kinase kinase kinase 4)
- MATN2 (matrilin 2)
- MB (myoglobin)
- MBOAT7 (membrane bound acylglycerophosphatidylinositol O-acyltransferase MBOAT7)
- MCAM (melanoma cell adhesion molecule)
- MCM10 (minichromosome maintenance 10 replication initiation factor)
- MCM2 (minichromosome maintenance complex component 2)
- MCM4 (minichromosome maintenance complex component 4)
- MCM7 (minichromosome maintenance complex component 7)
- MELK (maternal embryonic leucine zipper kinase)
- MEX3D (mex-3 RNA binding family member D)
- MPC2 (mitochondrial pyruvate carrier 2)
- MSH2 (mutS homolog 2)
- MYBL2 (MYB proto-oncogene like 2)
- NAT1 (N-acetyltransferase 1)
- NEIL3 (nei like DNA glycosylase 3)
- NEK2 (NIMA related kinase 2)
- NFATC3 (nuclear factor of activated T cells 3)
- NREP (neuronal regeneration related protein)
- NT5DC2 (5'-nucleotidase domain containing 2)
- OIP5 (Opa interacting protein 5)
- PBK (PDZ binding kinase)
- PCLAF (PCNA clamp associated factor)
- PDAP1 (PDGFA associated protein 1)
- PHGDH (phosphoglycerate dehydrogenase)
- PLEKHJ1 (pleckstrin homology domain containing J1)
- PLK1 (polo like kinase 1)
- POLE2 (DNA polymerase epsilon 2, accessory subunit)
- PRC1 (protein regulator of cytokinesis 1)
- PRDX2 (peroxiredoxin 2)
- PXMP2 (peroxisomal membrane protein 2)
- RFC3 (replication factor C subunit 3)
- RFC4 (replication factor C subunit 4)
- RFC5 (replication factor C subunit 5)
- RMI1 (RecQ mediated genome instability 1)
- RRM2 (ribonucleotide reductase regulatory subunit M2)
- SEPHS1 (selenophosphate synthetase 1)
- SERPINA1 (serpin family A member 1)
- SFTPB (surfactant protein B)
- SKP2 (S-phase kinase associated protein 2)
- SLC16A1 (solute carrier family 16 member 1)
- SLC27A2 (solute carrier family 27 member 2)
- SLC39A8 (solute carrier family 39 member 8)
- SLN (sarcolipin)
- SMC2 (structural maintenance of chromosomes 2)
- SNRNP25 (small nuclear ribonucleoprotein U11/U12 subunit 25)
- SPTSSA (serine palmitoyltransferase small subunit A)
- STMN1 (stathmin 1)
- SUZ12 (SUZ12 polycomb repressive complex 2 subunit)
- SYBU (syntabulin)
- TAF15 (TATA-box binding protein associated factor 15)
- TCFL5 (transcription factor like 5)
- TCTN1 (tectonic family member 1)
- TFDP1 (transcription factor Dp-1)
- TFF3 (trefoil factor 3)
- THY1 (Thy-1 cell surface antigen)
- TK1 (thymidine kinase 1)
- TMEM176A (transmembrane protein 176A)
- TMT1A (thiol methyltransferase 1A)
- TNNC1 (troponin C1, slow skeletal and cardiac type)
- TNNT1 (troponin T1, slow skeletal type)
- TOP2A (DNA topoisomerase II alpha)
- TRIP13 (thyroid hormone receptor interactor 13)
- TSPAN7 (tetraspanin 7)
- TTN (titin)
- UBE2C (ubiquitin conjugating enzyme E2 C)
- UBE2S (ubiquitin conjugating enzyme E2 S)
- UGT2B17 (UDP glucuronosyltransferase family 2 member B17)
- YKT6 (YKT6 vesicular SNARE protein)
